# CPC006 SW620 6H-arachidonyl trifluoro-methyl ketone-80.0

Organism: Homo sapiens
Source: Enrichr library LINCS L1000 Chem Pert
Set type: genes differentially expressed after treatment with a drug or compound
Resource: https://clue.io/

Up-regulated or higher (63):
- AASS (aminoadipate-semialdehyde synthase)
- ACSBG1 (acyl-CoA synthetase bubblegum family member 1)
- ADH5 (alcohol dehydrogenase 5 (class III), chi polypeptide)
- AK2 (adenylate kinase 2)
- AKAP8L (A-kinase anchoring protein 8 like)
- ANGPT2 (angiopoietin 2)
- ANK2 (ankyrin 2)
- ANKRD10 (ankyrin repeat domain 10)
- AP2S1 (adaptor related protein complex 2 subunit sigma 1)
- APOC4 (apolipoprotein C4)
- APOE (apolipoprotein E)
- ATP6V0E1 (ATPase H+ transporting V0 subunit e1)
- BAP1 (BRCA1 associated deubiquitinase 1)
- BRCA2 (BRCA2 DNA repair associated)
- C1QA (complement C1q A chain)
- CAPN10 (calpain 10)
- CCL25 (C-C motif chemokine ligand 25)
- CCND2 (cyclin D2)
- CCR9 (C-C motif chemokine receptor 9)
- CD69 (CD69 molecule)
- CDH3 (cadherin 3)
- CEP104 (centrosomal protein 104)
- CHD8 (chromodomain helicase DNA binding protein 8)
- CHRDL1 (chordin like 1)
- CLN5 (CLN5 lysosomal BMP synthase)
- CLN8 (CLN8 transmembrane ER and ERGIC protein)
- CMC2 (C-X9-C motif containing 2)
- CYP46A1 (cytochrome P450 family 46 subfamily A member 1)
- DGCR6L (DiGeorge syndrome critical region gene 6 like)
- DICER1 (dicer 1, ribonuclease III)
- DNAAF2 (dynein axonemal assembly factor 2)
- ELAC2 (elaC ribonuclease Z 2)
- FOXC2 (forkhead box C2)
- GJA5 (gap junction protein alpha 5)
- H2BC8 (H2B clustered histone 8)
- HIGD1B (HIG1 hypoxia inducible domain family member 1B)
- HNF4G (hepatocyte nuclear factor 4 gamma)
- HOMER2 (homer scaffold protein 2)
- HSP90B1 (heat shock protein 90 beta family member 1)
- INF2 (inverted formin 2)
- KNG1 (kininogen 1)
- LAP3 (leucine aminopeptidase 3)
- LTB4R2 (leukotriene B4 receptor 2)
- NPRL3 (NPR3 like, GATOR1 complex subunit)
- ODR4 (odr-4 GPCR localization factor homolog)
- PHGDH (phosphoglycerate dehydrogenase)
- PSG7 (pregnancy specific beta-1-glycoprotein 7)
- PSMA2 (proteasome 20S subunit alpha 2)
- PTK2B (protein tyrosine kinase 2 beta)
- RAD50 (RAD50 double strand break repair protein)
- REG1CP (regenerating family member 1 gamma, pseudogene)
- RITA1 (RBPJ interacting and tubulin associated 1)
- SAP30 (Sin3A associated protein 30)
- SEC23A (SEC23 homolog A, COPII component)
- SH3BP5 (SH3 domain binding protein 5)
- TAF1A (TATA-box binding protein associated factor, RNA polymerase I subunit A)
- UBE2C (ubiquitin conjugating enzyme E2 C)
- UBQLN2 (ubiquilin 2)
- UTP14A (UTP14A small subunit processome component)
- ZNF174 (zinc finger protein 174)
- ZNF586 (zinc finger protein 586)
- ZNF821 (zinc finger protein 821)
- ZNF83 (zinc finger protein 83)

Down-regulated or lower (41):
ABCA6, AP3S2, AXIN1, BAD, CCDC33, CHD9, CNTNAP1, COPB2, CTTN, DAXX, DCAF8, DCTN1, DFFB, DKC1, DLEC1, DNAJB1, EIF1, EPB41L4B, FBN1, FHL2, FKBP4, GNAT1, GRK3, HAP1, HEPH,
IDH3A, IFT122, IGSF3, LHCGR, NALF2, NOSIP, P2RY14, P2RY2, RBCK1, SLF2, TEAD3, TES, ZNF783, ZNF79, ZNHIT2, ZNHIT6
